Increased/decreased drug resistance in an ELOF1-KO background in hTERT-RPE1, Mutation: ELOF1 (ETG84337) KO| Illudin S 5.0 nM
Homo sapiens, BioGRID ORCS

Hit genes with a negative Z-score show increased sensitivity to Illudin S upon KO in an ELOF1 mutant background|Hit genes with a positive Z-score show increased resistance to Illudin S upon KO in an ELOF1 mutant background

Cells: hTERT-RPE1 (Retinal Pigment Epithelium Cell Line)
Setup: Drug Exposure, 12 Doublings, Mutation: ELOF1 (ETG84337) KO| Illudin S 5.0 nM
Phenotype: response to chemicals
Library: Toronto Knockout version 3 (TKOv3) (CRISPRn, knockout, iCAS9)
Format: Pool, positive and negative selection
Genes scored: 17822
Analysis: DrugZ
Hit criterion: Score.2 (FDR) < 0.01 OR Score.3 (FDR) < 0.01
Study: van der Weegen Y (2021), PMID 34108663

Hits (45):
- MAD2L2 (mitotic arrest deficient 2 like 2): Z-score -11.4
- GTF2H5 (general transcription factor IIH subunit 5): Z-score -9.2
- ERCC8 (ERCC excision repair 8, CSA ubiquitin ligase complex subunit): Z-score -8.38
- ERCC5 (ERCC excision repair 5, endonuclease): Z-score -7.23
- NAE1 (NEDD8 activating enzyme E1 subunit 1): Z-score -6.58
- FBXW11 (F-box and WD repeat domain containing 11): Z-score -6.51
- GTF2H4 (general transcription factor IIH subunit 4): Z-score -6.25
- RAB3GAP2 (RAB3 GTPase activating non-catalytic protein subunit 2): Z-score -5.93
- HMGXB3 (HMG-box containing 3): Z-score -5.9
- DDX11 (DEAD/H-box helicase 11): Z-score -5.63
- ERCC1 (ERCC excision repair 1, endonuclease non-catalytic subunit): Z-score -5.63
- TUBB (tubulin beta class I): Z-score -5.62
- SKA2 (spindle and kinetochore associated complex subunit 2): Z-score -5.6
- XPA (XPA, DNA damage recognition and repair factor): Z-score -5.49
- RAB18 (RAB18, member RAS oncogene family): Z-score -5.26
- UVSSA (UV stimulated scaffold protein A): Z-score -5.21
- ERCC2 (ERCC excision repair 2, TFIIH core complex helicase subunit): Z-score -5.2
- RAD9A (RAD9 checkpoint clamp component A): Z-score -5.02
- VBP1 (VHL binding protein 1): Z-score -4.85
- UBE2H (ubiquitin conjugating enzyme E2 H): Z-score -4.65
- RAD1 (RAD1 checkpoint DNA exonuclease): Z-score -4.65
- RFWD3 (ring finger and WD repeat domain 3): Z-score -4.54
- REV3L (REV3 like, DNA directed polymerase zeta catalytic subunit): Z-score -4.48
- GTF2H1 (general transcription factor IIH subunit 1): Z-score -4.45
- MED26 (mediator complex subunit 26): Z-score -4.37
- ATP6V0C (ATPase H+ transporting V0 subunit c): Z-score -4.33
- ANKRD17 (ankyrin repeat domain 17): Z-score -4.29
- RRM1 (ribonucleotide reductase catalytic subunit M1): Z-score -4.26
- SPTLC1 (serine palmitoyltransferase long chain base subunit 1): Z-score -4.25
- ERCC6 (ERCC excision repair 6, chromatin remodeling factor): Z-score -4.24
- ELMO2 (engulfment and cell motility 2): Z-score -4.2
- TBCA (tubulin folding cofactor A): Z-score -4.17
- GTF2A2 (general transcription factor IIA subunit 2): Z-score -4.17
- UBE2M (ubiquitin conjugating enzyme E2 M): Z-score -4.13
- SKA3 (spindle and kinetochore associated complex subunit 3): Z-score -4.13
- OTUD5 (OTU deubiquitinase 5): Z-score 4.54
- UBXN7 (UBX domain protein 7): Z-score 4.77
- BRAP (BRCA1 associated protein): Z-score 4.82
- KCTD5 (potassium channel tetramerization domain containing 5): Z-score 4.96
- ADRB2 (adrenoceptor beta 2): Z-score 5.02
- SAR1A (secretion associated Ras related GTPase 1A): Z-score 5.23
- PTEN (phosphatase and tensin homolog): Z-score 6.61
- NF2 (NF2, moesin-ezrin-radixin like (MERLIN) tumor suppressor): Z-score 8.93
- GNAS (GNAS complex locus): Z-score 9.35
- PTGR1 (prostaglandin reductase 1): Z-score 12.6
